# ARG-CSC2-23

Organism: Homo sapiens
Source: Enrichr library LINCS L1000 Chem Pert Consensus Sigs
Set type: genes differentially expressed after treatment with a drug or compound
Resource: https://maayanlab.cloud/sigcom-lincs/#/Download

Up-regulated or higher (246):
ABAT ABLIM1 ADA2 ADCY3 ADD2 ADD3 ADH5 ADIRF AGT AHSP AKAP12 ALCAM ALDH1A3 ALOX5 ALOX5AP AMPD3 ANXA1 AOC1 AREG ARF4 ASS1 ASXL2 B4GALT5 BASP1 BBOX1
BDH2 BEX1 BPI C3 CA2 CAD CAMK2N1 CCNG1 CDC25B CDC42 CDH2 CDH6 CEACAM1 CELSR2 CFD CHD7 CHMP4A CITED1 CLDN3 CLGN CLTC COBL COG7 CORO1A CORO1C
CPE CRYAB CTNND2 CTSG CX3CR1 CXCL12 CXCL8 CYBA DEFA5 DEFA6 DIAPH2 DKK1 DLG5 DLK1 DNAJA3 DUSP5 ECM1 EIF5A EPHB2 EPHB3 ESR1 F3 FAM107A FCGBP FGF13
FJX1 GAL GAP43 GFRA1 GJA1 GLDC GNAS GNG5 GPM6A GPM6B GPRC5A GPRC5B GPX3 GREB1 GSTM3 HACD3 HBB HBD HIGD1A HMBS HMGCS2 HOMER1 HSD17B2 ID1 ID4
IGF1 IGFBP5 INAVA KBTBD11 KCNN4 KHDRBS3 KIF1A KLF5 KLK10 KLK11 KLK6 KLK7 KRT19 KRT7 KRT81 LAMP5 LCN2 LIF LMO2 LRP4 LRRC17 LXN LYPD1 MAMLD1 MAP1B
MAP3K5 MAP7 MAPT MATN2 METRN MID1 MKNK2 MMP3 MMP8 MS4A3 MT1F MT1M MUC16 MYB MYH10 NAMPT NEBL NKX2-2 NPDC1 NRCAM NT5E NTRK2 NXF3 OLFM4 OXTR
PADI2 PDGFRA PDZD8 PEG3 PFDN6 PGBD5 PIP5K1B PITX1 PLAAT1 PLAT PLEKHJ1 PLIN2 PLPP2 PMP2 PNMA2 PODXL PPIF PRDX2 PROM1 PTGER4 PTN PTPRN2 RAB15 RAI2 RBP1
REEP1 RGS17 RHOBTB3 RIPK2 RNASE2 RNASE3 RNASET2 RNF167 RRAGD RUNX1 S100A8 S100A9 S100P SCG2 SCG3 SCG5 SCGB2A1 SCGB2A2 SCNN1A SCUBE2 SEC11A SEMA3A SEMA5A SERPINA1 SERPINA5
SERPINB10 SLC1A1 SLC2A10 SLC2A5 SLC39A8 SLC5A6 SLC6A14 SLPI SPOCK2 SPON1 SPRY2 SST STAP2 STAR SYT1 TACSTD2 TCN1 TFAP2C TFF1 TFPI2 TIMM9 TLR4 TMOD1 TNFRSF11B TNIK
TPBG TPD52L1 TRIM29 TSPAN13 TUBB2B TUBB6 UCP2 VAT1 VCL VSIG4 VSNL1 ZBTB38 ZDHHC14 ZFP36L2 ZFPM2 ZIC1 ZMIZ1 ZNF185 ZNF93 ZW10 ZYX

Down-regulated or lower (246):
ABCC4, ABCG1, ACP5, ACSL1, ACVR1B, ADA, ADAMDEC1, ALDH1A1, ALDH2, AMACR, AMDHD2, ANGEL2, ANGPT1, ANKRD10, ANPEP, AP2S1, ARHGAP29, ASPN, ATOX1, BAD, BHMT2, BICD2, BIRC7, BTG2, CALM3,
CAMKK2, CANT1, CAPG, CAVIN2, CAVIN3, CCL18, CCL19, CCL20, CCN1, CCNG2, CD9, CD99, CERS4, CES1, CFH, COXFA4L2, CPB1, CPM, CR2, CRIP1, CRIP2, CSF2RB, CTSZ, CXCL13, CXCL14,
CYB5R3, CYBC1, CYP1A1, DAPK1, DCUN1D4, DDIT4, DDX3Y, DEGS1, DEPP1, DHX40, DNAJB1, DRAM1, DSC1, DSTN, DUSP14, EFHC2, EFNA1, EGFL7, EGLN3, EIF1AY, EIF4G1, ENPP2, EOGT, EXT1, FCGR2B,
FKBP11, FMO3, FOS, FRY, FUCA1, GADD45B, GALNT6, GAPDH, GATA3, GLS, GNG11, GNG12, GNLY, GNPTAB, GSDMD, GSTA4, GSTP1, HBP1, HDC, HERPUD1, HLA-DQA1, HMGB1, HMOX1, HOXB2, HOXB6,
HOXC10, HOXC6, HPSE, HSPA1A, HSPA6, HSPG2, IARS2, IBSP, ICAM2, IER2, IFI27, IFI44L, IGSF6, IKZF1, IL1R2, IL32, IL6R, IMPA2, INPP5A, INSIG2, ITGA5, JAG1, KCTD9, KDM5D, KLF13,
KLHL24, LAMP3, LGALS2, LGR5, LRRFIP1, LY6E, MAFB, MAGEA4, MCAM, MCOLN1, MECOM, MICAL2, MICU2, MMP1, MMP9, MRPS2, MTA1, MTCL1, MTUS1, MX2, MXI1, MYO1D, MYO6, MZB1, N4BP1,
NAXD, NDRG1, NEDD4L, NFIL3, NINJ1, NIT1, NKX2-1, NMT2, NOTCH3, NPEPL1, NPL, NQO1, NQO2, NR3C1, NUPR1, ODC1, PAFAH1B1, PCGF2, PCNA, PDGFRL, PFN2, PGC, PGF, PIR, PKD2,
PLEKHF1, PLS3, PMM2, POLR1D, POLR2L, PPFIBP2, PRF1, PRKCI, PROCR, PSMD10, PTP4A3, PTPN13, PTPRM, RAB38, RABAC1, RAD51AP1, RAG1, RECQL, RFTN1, RGS1, RGS10, RGS5, RNF19B, RNH1, RORA,
RPS4Y1, RUFY2, RUNX3, SAMSN1, SELENBP1, SELENOP, SERPING1, SLAMF7, SLC1A4, SLC27A3, SLC29A1, SLC6A15, SMAD7, SMPDL3A, SNTB2, SOCS1, SP3, SPINK1, SPR, SRC, STAT6, STEAP1, STUB1, SUGCT, SYNC,
TCEA2, TDRD12, TFEC, TGFB1, THAP11, TIGAR, TMEM14A, TNS1, TP63, TPM2, TSPAN4, TSR3, TXNDC9, TYMS, UBR2, USP9Y, VCAM1, WSB1, XAF1, ZNF281, ZNF395
